Organism: Mus musculus (genes given as human orthologs)
Source: Harmonizome dataset RummaGEO Gene Perturbation Signatures
Set type: gene perturbation
Association: gene-gene perturbation associations by differential expression of genes across RNA-seq samples from NCBI GEO
Measurement: gene expression by RNA-seq

Increased expression (539):
AAMP, ABCD2, ABHD12, ACER3, ACP2, ACP5, ACSS1, ACTN4, ADAM33, ADCY2, ADGRE5, ADGRL4, ADIPOR1, ADRA2C, ADSS1, AGAP1, AJAP1, AKR1A1, ALAS1, ALDH2, ALDH3B1, ALDH6A1, ALDH9A1, ALS2CL, AMACR,
ANAPC11, ANAPC15, ANAPC7, ANGPT2, ANKRD37, ANO7, ANXA11, ANXA3, AP3S2, APLN, APLNR, APLP2, APOBEC1, APOE, APRT, ARHGAP19, ARHGAP24, ARHGAP25, ARID3A, ARL11, ASPNAT, ATF3, ATG5, ATP1A1, ATP6AP1,
ATP6V0A1, ATP6V0D2, ATP6V1B2, ATP6V1E1, ATP6V1F, ATP6V1G1, AWAT1, B4GALT6, B4GAT1, BATF3, BCAP31, BCL2L1, BCL6B, BHLHE41, BID, BLNK, BLOC1S3, BSN, BUD23, C2CD2L, C3orf70, C6orf62, CADM1, CAMK2B, CARD11,
CAV1, CBLB, CCNY, CCR1, CCR3, CD200, CD22, CD274, CD300A, CD36, CD4, CD48, CD5L, CD84, CD93, CDH5, CDK16, CDK5RAP1, CEBPA, CEP85, CERS2, CHMP1B, CHRD, CIRBP, CLDN5,
CLDN7, CLEC12A, CLEC7A, CLK2, CLN6, CLNS1A, CNPY3, CNRIP1, COA3, COL15A1, COL9A2, COLEC12, COMT, COQ4, CORO1B, CORO1C, CPQ, CPSF1, CREG1, CTDSPL, CTNNB1, CTSA, CTSB, CTSD, CTSK,
CXCL14, CYB5R1, CYFIP2, CYP4B1, DACH1, DAGLA, DAGLB, DDHD1, DDX41, DDX54, DEGS1, DELE1, DENND2A, DGKZ, DHPS, DHRS3, DKK2, DLG3, DLL4, DNAAF3, DNMT3A, DOP1B, DPYS, DTX4, DUSP6,
DUSP7, ECHS1, EDF1, EFCAB7, EFR3B, EGFL6, EGR1, EIF1B, ELOVL1, EMC8, EMCN, EMG1, ENC1, ENO2, ENPP1, ENTPD1, ERCC2, ERG, ERO1B, ESM1, ESRRA, EVL, F10, F7, FABP4,
FABP5, FAM111A, FAM171A1, FAM20C, FAM234A, FAT3, FBXO7, FCER1G, FEM1B, FGF22, FOXO3, FTH1, FYB1, FZD7, GABARAPL1, GADD45A, GADD45B, GADD45G, GALC, GALNS, GAS6, GATD1, GGTA1, GLTP, GM2A,
GNA12, GNG11, GNG7, GNL1, GPNMB, GPR137B, GPR162, GPR55, GPR65, GPRC5B, GPX3, GPX4, GTF2IRD1, GTF3A, GUSB, GYG1, HDGFL3, HK3, HMGA2, HMOX1, HPGDS, HPSE, HTR2B, HVCN1, ID2,
IGF2BP2, IGFBP3, IGSF8, IL11RA, IL1RAPL1, IPO5, IQGAP3, IQSEC1, IRAK1, IRF2BP1, IRF2BPL, ISYNA1, ITGA4, ITGA5, ITGAX, ITGB5, ITM2C, ITPKB, ITPR3, JADE2, JUP, KATNB1, KCNJ2, KCNJ3, KDR,
KIF15, KIT, KLC2, KLC4, KNOP1, LAMA3, LAMP1, LARGE1, LASP1, LAT, LAT2, LDHB, LDLRAD3, LDLRAP1, LENG9, LETMD1, LGALS3, LHPP, LIPA, LMO2, LMTK1, LPL, LRP1, LRPAP1, LRRC27,
LYN, MAF, MAMDC2, MAML1, MAN1C1, MAP2K2, MAP2K6, MAST3, MATK, MBD3, MCAM, MCF2L, MCOLN3, MEF2C, MERTK, MFGE8, MFSD12, MGAT5, MGLL, MGST1, MIP, MMP19, MOGS, MORN2, MPDU1,
MRGPRE, MRPL12, MRPS27, MS4A7, MVB12B, MYC, MYO18A, MYO1E, MYO1F, MYO5A, MYO7A, MYOF, NCAPH2, NCKAP5L, NDRG3, NDST1, NDUFV3, NEK6, NFYA, NICOL1, NID2, NNT, NOP10, NOP2, NOP56,
NPTX2, NR1H2, NR1H3, NRCAM, NSMF, NUP188, NXF1, NYAP2, OCSTAMP, OGDH, OPTN, OS9, OST4, OXTR, P2RX4, P2RX7, PACC1, PADI2, PAK6, PALLD, PAOX, PAPSS2, PAQR9, PARVG, PASK,
PCID2, PCNA, PCNX1, PCP4L1, PDE1C, PEA15, PECAM1, PFKL, PGBD5, PGF, PGM5, PGRMC1, PHACTR2, PHF1, PIANP, PIEZO1, PIGQ, PIH1D1, PIK3CD, PIK3R5, PINK1, PITPNC1, PKDCC, PLA2G15, PLAU,
PLAUR, PLD2, PLD3, PLEK, PLIN1, PLK2, PLVAP, PLXDC1, PLXNA1, POLR2E, POLR2F, PON2, POR, PPAN, PRCC, PRDM1, PREB, PRELID1, PRKG1, PSEN2, PSTPIP1, PTAFR, PYGL, R3HDM1, RAB34,
RAB4A, RAB5C, RAP2A, RASSF8, RBP4, RFC5, RGS1, RNF128, RNF149, ROBO4, RPS2, RRP7A, RSRP1, RTN3, RUNX2, RXRA, S1PR2, SAMD8, SASH3, SCLY, SCPEP1, SEL1L3, SELENOP, SESN1, SGK1,
SGPL1, SH3BP4, SIGMAR1, SIPA1L2, SIRPA, SIRT2, SLC12A4, SLC12A9, SLC15A2, SLC15A3, SLC16A1, SLC18A1, SLC22A13, SLC29A1, SLC29A3, SLC35A4, SLC39A11, SLC40A1, SLC45A4, SLC48A1, SLC4A10, SLC52A2, SLC66A2, SLC6A8, SLC7A7,
SLIT3, SLX1A, SMARCAL1, SMPD3, SOAT1, SORT1, SOX18, SOX4, SPAG7, SPATA13, SPNS1, SPRYD7, SSBP4, ST6GALNAC4, ST6GALNAC6, STAB1, STAB2, STAC2, STMP1, SYNGR1, TAFAZZIN, TCIRG1, TEC, TECPR1, TFEB,
TFRC, TGM2, TIE1, TIMM50, TKT, TLN1, TLR6, TM2D3, TM4SF19, TM6SF1, TMBIM6, TMCO4, TMEM109, TMEM120A, TMEM134, TMEM165, TMEM178A, TMEM181, TMEM245, TMEM258, TMEM268, TMEM65, TMEM71, TMEM87B, TMPO,
TNFRSF21, TOR2A, TP53I11, TPCN2, TREM2, TRH, TRIM65, TSPAN14, TSPAN7, TTC3, TTYH2, TUBA1B, TUBA1C, TUBB, TUBB2A, TUBG1, TXNL4A, TXNRD2, UCP1, ULK3, UMPS, UNC119, VAMP8, VEGFB, VILL,
VPS16, VPS39, VSIR, WDCP, WDFY1, WDR13, WDR18, XDH, XTBD1, YBX1, ZC3H12A, ZDHHC14, ZNF692, ZPR1

Decreased expression (559):
RASSF4, FXR1, SESTD1, COL3A1, CYP19A1, OR4P4, HLA-DQA1, CDKN1A, IFIT2, THBS2, TIMP3, PDGFRA, STAT1, LTBP3, NDRG2, NR2C2, ADSS2, YAP1, FMOD, GCNT1, SEPTIN11, OAS3, SLCO4A1, SELPLG, IFIH1,
SH3KBP1, GADL1, ABHD17B, FNDC3A, C1orf21, SPACA1, PPIP5K2, SLC38A2, TSLIG3B, COL8A1, COL16A1, RSPO2, SYNE3, GDF3, KBTBD8, OLFM1, EPS8, SF3B3, STAT2, TREX1, PALS2, METTL27, GLS2, CCL2, DENND4C,
NAPSA, EMP2, EMILIN2, SERPIND1, ARHGEF17, SOD3, TMEM267, SLC30A4, MS4A4A, POLK, CCDC80, STK38L, FOSL2, PTPN14, TANC2, RBSN, FCHSD2, TIAM1, AXL, DHX9, FLRT3, IDE, ACP3, SLIT2, WWC2,
TENT5C, CALR, ADCY7, RRAD, IGFBP7, PARP9, NDRG4, PRSS12, CMYA5, C1QA, NCF1, LPIN1, SLK, SWAP70, GREM1, SLC38A3, KRT13, PRKX, TNIP3, FOLR2, AGRN, TGFBI, MRPS5, SLC44A5, MSMO1,
ASH1L, POU6F1, CD14, SKIL, COL6A1, ARHGAP26, STING1, HRH4, AGAP2, EREG, CEP170, FNDC3B, SLC9A6, SIL1, ARHGEF10L, VRK1, CRYAB, THOC5, MMP9, SP100, JARID2, ANGPTL2, PDPN, ABCG1, IRF7,
FAT1, ABLIM1, RIOX2, CELF2, S100A6, DKK3, SLCO3A1, ZNFX1, CYP1B1, VEGFC, DMPK, RNASE6, MDN1, HTR2A, HIPK1, PRKCA, IL1R1, ITGB7, BMPR1A, SFRP1, HAND2, MAN1A1, GPR155, CAMK1D, DCN,
ACAP1, BTG1, LSM14A, FETUB, CTNND2, SFXN2, ASCC3, CTTNBP2NL, SIPA1L1, GHITM, CD74, PALD1, ITGB3, FBN1, TLR4, SMCR8, ZCCHC18, APPL1, SLC39A6, PICALM, ST8SIA1, SLC4A1AP, FKBP10, NCOA4, BLTP2,
ORAI2, TM9SF2, SMOC2, SNAI1, S100A10, PLEC, VCAN, RPS6KA2, EGFR, TRIM63, BGN, CSF1R, NDRG1, SPTBN1, FNIP2, HP, LCN2, SERPINB2, RASGRP4, PLEKHF1, CEMIP, RNF213, PCDH19, GFPT1, TGFBR3,
DHRS9, CASP6, MCUB, FLNB, IQGAP1, FILIP1L, CNNM1, GOT1, MCOLN2, TRAF1, EOGT, FGL2, ATAD2B, SLC6A9, STARD4, L1CAM, GTF2H1, GREM2, PID1, PLP2, PFKP, AQR, DPYSL3, TCF7L1, TRIM25,
STEAP2, MTREX, IHH, EIF3H, OLFML2B, HS6ST2, RGMA, IFI27L2, ASS1, MAP1A, SDC4, ARHGEF25, KCNK6, GLIPR2, MFSD6, PRG4, DCLK1, HSPA4L, PTPN11, IDH1, COL5A2, NAV1, ANTXR1, OAF, ERICH2,
FUT7, EIF2S3, TNFSF14, CLIP3, CMKLR1, CRYBG1, ITSN1, SYCE1, PTGIR, FNBP4, STK4, IFI35, ATP2A3, CEACAM19, TCF7L2, SLC15A4, PATJ, TANC1, SAMHD1, NIBAN1, COL18A1, ABL2, ENAH, ERRFI1, SELENOW,
EPB41L1, SERPINE2, GOLIM4, SURF6, BAIAP2, ARFIP1, PSRC1, SRGAP2, GPRC5C, DAB2, CHORDC1, EML1, SOX9, CXCL16, WFDC3, PTGS2, ADAR, FZR1, STEAP4, RLBP1, RASSF2, TOR1AIP1, NEDD4, CSGALNACT2, SYNJ2,
CYP51A1, EIF3E, MYLK, CDK6, SNW1, MYL9, TMPRSS2, MANSC1, PDP2, PLXNC1, PRRX1, CILP, DTX3L, FN1, TLR2, GPR149, PLIN4, CD8B, MX1, TRIP12, SDC3, ECRG4, RBPJ, ISG15, POU3F2,
STT3B, AEBP1, COL6A3, CDCP1, TBCEL, IL18RAP, COL12A1, TGFB1I1, SSR3, AQP1, TRIM75, SAMD9L, EIF4B, KMO, GAS7, MGA, PRKAR1B, AKAP11, OSCAR, NHLRC2, GRIA1, DDIT4L, TLR3, BRIP1, FAT4,
CMPK2, HELZ2, PARM1, IDI1, LOX, CD180, LGALS9, MPG, CD86, SECISBP2L, TEAD1, ADAMTSL4, PHF14, UCK2, NUP153, GAS1, SEMA4A, NUTM1, SLC26A2, IL33R, PARP12, GJA1, SQLE, XAF1, VCPIP1,
TNS1, SLC5A3, DZIP1, ATP10A, ARHGDIB, SERPINF1, COL1A2, ENPP2, PTGS1, LRRFIP1, P2RY14, VASN, MBOAT1, SYNJ1, AK1, FNBP1L, IL21R, RTP4, ZFYVE26, THBS1, ETV3, IGF2BP1, SERPING1, MAP2, FGF7,
EIF2AK2, TLR9, RAB11FIP5, ATP8B4, DYNC1H1, NFIX, MAP3K12, TMEM254, SNCG, FSTL1, DHX58, EDNRB, HSPA1A, PSD3, SNX2, CREBRF, MED13L, MMD, LUM, PARP8, APMAP, PCOLCE, GSTT1, GPATCH11, ZNF292,
KLF4, NECTIN1, CD9, RSAD2, DCK, PPP1R9B, PLEKHG3, LY6E, NSG1, UST, IL6R, PCOLCE2, SLC2A6, SPPL2A, ALOX5AP, ADGRA2, ARL15, EHD2, NRN1, EVA1B, DHCR24, SRPX2, CTSC, PLAC9, PIK3R1,
TOR1AIP2, PLS3, DDIT3, PPP2R3A, GDA, USP25, ATF7IP, TREML2, DEF8, OSR2, EDIL3, ZFP36, ZNF750, AFF1, CAMKK2, OLFML3, SACK1F, MXRA8, RIGI, SCARA5, CIITA, HIF1A, GLDN, TMEM176B, KLHL10,
FRMD4B, RASGRP1, CCL24, CST7, PLA2G7, LRMDA, AHNAK, NAAA, UBR4, IGFBP6, LOXL3, PARP3, COL6A2, SLC23A2, CYTIP, KIRREL1, SFT2D2, ANKRD50, ME1, GPR132, MARVELD2, SHPRH, IRF9, INPP5B, USP18,
ARL4C, ANKH, PTGFRN, TAC1, SFRP2, MTSS2, TNC, TENT4A, TSSK3, FGF18, MYH10, EFCAB3, MAP4, NQO1, PDLIM5, CLEC4E, PRPS1, AGTR2, LGALS3BP, AHRR, ETS2, AMPD3, SERINC3, PPP2R2B, USO1,
MRC1, ASAP2, BTG2, LSP1, CDH11, SCN3A, MTSS1, RELL1, NEDD9, NFAM1, PARP14, ARHGAP45, FXYD2, RYK, GPM6B, PDLIM2, OSMR, EPSTI1, STRAP, RC3H1, PHLPP1, PADI4, SATB2, DDR2, VCL,
SCUBE3, FGF23, GPR68, RIPK3, PTK7, FAS, XRN2, TULP4, CALD1

Gene list: GSE159206_1_v_3_drd5_mouse
wt 4 1 strain c57bl/6 bone da m2 macrophages age 10 weeks bmdm vs ko 4 1 strain c57bl/6 bone da m2 macrophages drd5 age 10 weeks bmdm (RummaGEO, )
Study: GSE159206
Link: https://rummageo.com/term-search?q=GSE159206
